# LJP006 HS578T 24H-PHA-793887-0.04

Organism: Homo sapiens
Source: Enrichr library LINCS L1000 Chem Pert
Set type: genes differentially expressed after treatment with a drug or compound
Resource: https://clue.io/

Up-regulated or higher (53):
CDH1 DSP STOM AZGP1 SLCO4A1 AREG H2BC12L HK2 MT1X RAD51C SLC25A4 PRKX MET H2BC5 CXCL11 LIPG EREG CD24 OSBPL10 SEL1L3 MBNL2 H2BC4 F2RL1 H2BC12 PRDX4
IDS CXCR4 PLCB4 CDC25B RRBP1 GALNT14 EAF2 FABP4 TPST2 TMEM45A TMEM59 CLIC3 TSPAN13 H1-2 CRYAB SAT1 ADIRF PRR7 H2AC6 NID2 ID1 GPX3 S100P CLC S100A8
CYB5R1 SERPINE2 SLC2A1

Down-regulated or lower (46):
ACTA2, APEX1, AURKB, BANF1, BIRC5, CCNE2, CDC25A, CDC45, CDC6, CDK2, CHN1, COL10A1, COL6A1, COL6A2, COPS7A, CS, DAPK1, DDIT4, DDX3Y, FAS, GAS1, HOXC6, INHBA, KCTD12, KDM5D,
LAMA3, LIG1, MCM10, MEIS1, MEIS2, MKI67, MME, MSX1, MUC16, NBN, NUSAP1, PCLAF, PRIM1, PRKCA, PTGDS, RRM2, SFRP4, SMC4, SPARCL1, TMPO, WNT5A
